Organism: Homo sapiens
Source: Enrichr library LINCS L1000 Chem Pert
Set type: genes differentially expressed after treatment with a drug or compound
Resource: https://clue.io/

Up-regulated or higher (33):
CLEC11A, CCDC144A, DENR, DMWD, POLD4, TCERG1, BBX, SLC14A2, CREBBP, ATP6V0E1, AOAH, CAPRIN1, PTK2B, AOX1, SPAG7, APOOL, CASP1, CGREF1, ADAM23, TLCD3A, NKAPD1, EPOR, BMAL1, HSPH1, KAZN,
ERG, GRN, TBC1D9, ADH5, HOXB8, ITCH, DNAH3, PLS1

Down-regulated or lower (29):
APOE, ATF1, AURKA, CXCR5, DLEC1, GINS2, H2BC8, HNRNPH3, ITCH, ITM2B, KCND3, KCNJ12, KCNMA1, LAMB1, NOS3, PLP1, PLS3, PLSCR2, PLSCR4, PLXNB1, PPFIBP2, PPIA, RNASEH2A, SLC29A1, SLC30A10,
SLC38A6, SMYD3, SPPL2B, TRIM2

Gene list: CPC020 PC3 6H-flecainide acetate-10.0
